Desvenlafaxine
Homo sapiens, Enrichr library LINCS L1000 Chem Pert Consensus Sigs

Set type: genes differentially expressed after treatment with a drug or compound
Resource: https://maayanlab.cloud/sigcom-lincs/#/Download

Up-regulated or higher (244):
ACKR3, ADAMTS3, ADAMTS5, ADAT1, AEBP1, AKR1B1, ALDH1A3, AMDHD2, AMIGO2, ANK3, AP1S2, ARL5A, ARNT2, ASPM, ATG3, ATIC, ATMIN, ATP2A3, BARD1, BHMT2, C1GALT1, CA2, CALML5, CAND1, CAPN2,
CCL13, CCL19, CCL8, CCNB1, CCR2, CCR5, CCT5, CD14, CD163, CD1C, CD1E, CD27, CD86, CEMIP, CENPB, CENPU, CERS2, CFH, CHMP2A, CHST15, CIAO3, CLEC10A, CLEC4A, CMC2, COL15A1,
COQ8A, COX17, COX7A1, CREB1, CRIP2, CRK, CST3, CST6, CTBP2, CXCL12, CXCL14, CXCL9, CYB5R1, CYP1B1, DCLK1, DCPH1, DEGS1, DERA, DOCK2, DPYD, DPYSL2, DSCC1, DSE, EDN3, EEF1A2,
EFEMP1, EGR3, EPS8, EXT1, F13A1, F5, FASTKD3, FBXO28, FBXO5, FCER1A, FCGR2B, FGL2, FJX1, FKBP4, FLG, FOXJ3, FRZB, FZD2, FZD5, GAPDH, GPER1, GPR65, GPRC5A, GREM1, GSE1,
GZMA, GZMH, GZMK, HAPLN1, HAT1, HDAC9, HERPUD1, HNMT, HSPA12A, HSPA8, IGF1, INHBB, INSIG2, IRAK3, ISG15, ISOC1, ITGA4, ITGBL1, JCHAIN, JUP, KIF3B, KNOP1, KRT23, KRT7, LAP3,
LGALS2, LIF, LPAR6, LPCAT1, LRP4, MAFB, MAMLD1, MDFIC, MEOX1, MFAP5, MICU2, MLLT11, MLPH, MLXIP, MMADHC, MME, MOB4, MPRIP, MRPL9, MS4A6A, MTF2, MTHFD1, MUC6, NDUFAB1, NDUFB4,
NEK7, NELL2, NFE2L3, NMD3, NMU, NOX4, NPIPB3, NVL, OLFML3, P2RY14, PAK1, PAPSS2, PCNA, PDZRN3, PFDN4, PHTF2, PKP4, PLAAT3, PLAT, PLCB4, PLEKHM1, PLXNB2, POSTN, PRSS8, PSMA2,
PSMA3, PSMA7, PSMD4, PTGES, PYCARD, RBM26, RETREG1, RIOX2, RNF167, RPA3, RRM2, RRS1, RUNX1, S100A9, SAMD4A, SATB2, SCGB1D2, SCGB2A2, SDC2, SEMA3C, SEMA6A, SERPINA5, SFN, SGPP1, SHROOM2,
SIGLEC1, SKAP2, SLAMF7, SLC30A1, SLC39A14, SLC39A8, SLC5A6, SLC7A1, SLC7A5, SLFN12, SMYD2, SNAI2, SPC25, SRD5A1, SS18L1, SSBP2, ST18, ST6GALNAC2, STK39, SUN1, TAF4, TAGLN2, TBCA, TDG, TENT4A,
TFRC, TGFBI, THOC7, TIMM9, TMEM176B, TNFRSF17, TOX3, TRAF5, TRIB2, TSC22D1, TSEN2, TTC9, TXNDC9, TYRP1, VDR, WTAP, YTHDF1, ZNF551, ZNF586

Down-regulated or lower (246):
A2M, ABAT, ADCY3, ADD3, ADGRG6, ADIRF, AFP, AGT, AHSG, AK5, ALB, ALDH1A1, ALDH1A2, ANG, ANPEP, ANXA3, APBB2, APLP2, APOA1, APOA2, APOB, APOC1, APOC2, APOC3, APOH,
APOM, AQP1, AQP9, ATF3, AZGP1, AZU1, BAMBI, BASP1, BCL3, BGN, BSPRY, BST2, BTG2, CAST, CCDC28A, CCK, CCR7, CD9, CDC20, CES1, CHIT1, CHMP6, CHN1, CIB1, CMPK1,
COL4A6, COL9A3, CREB3L2, CRISP3, CRYBG1, CTSB, CTSO, CUL4B, CXCL8, CYP4B1, DACH1, DAD1, DHCR24, DHRS2, DIRAS3, DLK1, DNAJB1, DPYSL3, DSG3, EAPP, ECM1, EDNRA, EFNA1, EGFL6, EIF2S3,
EIF5A, ERLIN2, F2RL1, F3, FAM107A, FBP1, FEZ1, FN1, FOSB, FOSL2, GAS1, GATA2, GLUD1, GNAL, GPC3, GPM6B, GPX1, GSAP, GSDME, GSTP1, HMGB3, HSD17B12, HTRA1, ID1, IDH1,
IDI1, IFI6, IFITM2, IFITM3, IFNGR1, IGF2BP3, IL1RN, INPP5F, IRF6, JADE3, JAM3, KLK11, KRT14, KRT5, LAPTM5, LPAR2, LPL, LRRC17, LRRN3, LTBP1, LTF, MAGED2, MAOA, MAP4K4, MAP7,
MEIS1, MEIS2, MGP, MICAL2, MMD, MMP19, MORF4L2, MPZL2, MSLN, MSMB, MSMO1, MT1G, MT1H, MT1HL1, MT1X, MTUS1, MYOF, NAV3, NBL1, NDRG4, NDUFS8, NEBL, NEK9, NGRN, NLRP2,
NPY, NR2F1, NRGN, NRIP3, NSDHL, NTRK2, OXA1L, PBX3, PCP4, PEG10, PEG3, PELI1, PGD, PGGHG, PIM1, PIP, PKIA, PLAUR, PLLP, PPIB, PPP1R15A, PRPF4, PRUNE2, PSMB8, PTGDS,
PTP4A1, PVALB, RARRES1, RBM34, RELB, RGCC, RGS4, RNF128, SAT1, SCG5, SERPINI1, SFRP1, SGCE, SH3BGR, SH3BP5, SIRT3, SLC25A14, SLC2A3, SLC2A5, SLC7A8, SMARCA1, SNAP25, SNCA, SPARC, SPARCL1,
SPOCK2, SPOP, SPP1, SPRR3, SPTSSA, SQOR, SRGN, SRPX, STEAP1, STK10, STT3A, SUPV3L1, SVIL, SWAP70, TAC1, TACC2, TACSTD2, TAPBP, TARP, TBX3, TCF4, TCIM, TCIRG1, TEX10, TEX2,
TF, TGIF1, TM4SF1, TNFAIP3, TREM1, TRIM29, TRIM68, TRPM4, TSPAN14, TSPAN5, TSPAN8, UCHL1, UPK1A, VSNL1, VWA5A, WAC, YME1L1, YPEL5, ZFP36L1, ZFP36L2, ZNF189
